Organism: Homo sapiens
Source: CM4AI KOLF21J CRISPRi Gene Perturbation Atlas, Harmonizome

Up-regulated genes (272):
AADACL4, AANAT, ABCA4, ABCC11, ABO, ADAD2, ADAM2, ADAMTSL5, ADGRG3, ALOX15B, ALPG, ANKRD2, ANKRD22, APOB, AQP4, ARRDC2, ASTL, B3GAT1, B4GALNT1, BHLHE40, C1orf146, C1QTNF9, C2orf78, CALHM2, CARD18,
CBLN3, CCDC17, CCHCR1, CCL15, CCL3L3, CCN5, CCNP, CCR6, CD244, CD28, CD33, CDC42BPA, CDK4, CENPS, CEP290, CHAT, CHI3L2, CHST13, CIMIP6, CLEC12A, CLRN2, COMP, CP, CPLX3, CPN2,
CRISPLD1, CRYAA, CSNK2A2IP, CST7, CXCL16, CYP1A1, CYP20A1, CYP3A43, CYTH3, DCPS, DIAPH2, DIPK1C, DIRAS2, DMRT1, DMRTB1, DNAAF6, DNAL4, DND1, DRC5, DUSP26, ECT2L, EIF2S3B, EMP1, EPCIP, ETV3L,
FADS6, FAM228A, FNDC4, FOLR1, FSTL1, GALNTL5, GATA4, GCSAML, GFAP, GGT5, GINS2, GJD2, GNAT1, GP6, GPD1, GPR149, GPR83, GRIA2, GSDMA, H1-6, H2AC7, HDC, HENMT1, HEPN1, HMGXB3,
HMMR, HNF4A, HTR6, IFNE, IGF2, IGFL3, IQCF3, IRX4, ISLR, ITPKA, ITPKC, ITPR2, KCNG3, KCNJ15, KCNK17, KIAA0825, KLKB1, KRT14, KRTAP5-11, LAIR2, LBX2, LECT2, LHFPL1, LMOD2, LMX1A,
LPAR5, LRG1, LRRC66, LY6K, LYZ, MAGEB3, MARCOL, MCTS2, MEA1, MRPS5, MTR, MUC1, MUC22, MUC5B, MYF5, MYO16, MYOCD, NAPSA, NCAN, NCCRP1, NDUFAF5, NLRP5, NPAP1, NR2F2, NR4A2,
NRK, NSMF, NT5DC1, NT5DC4, NUTM2D, NXPE2, OAS1, OR10A2, OR1A1, OR52A5, OSR2, OXT, PACRGL, PATE2, PCED1A, PCSK1, PDIA2, PGBDF, PHLDB3, PLN, PLPPR1, POLN, POPDC1, PRB1, PRB3,
PREPL, PRSS37, PSMA8, PTP4A1, PTPRE, PTPRT, PUM3, PVRIG, PXT1, QTGAL, RAB36, RAMP1, RANGAP1, RDH8, RELN, RHOG, RP1, RPA4, RSPH4A, RTL9, SALL2, SBK3, SCGB1A1, SCN10A, SEC14L3,
SERTM1, SGO1, SIGLEC15, SIM1, SLC1A4, SLC28A2, SLC2A2, SLC35D3, SLC35G5, SLC38A8, SLC39A12, SLC45A2, SLC6A2, SLC9A4, SLITRK6, SMIM35, SMIM36, SNORC, SORBS1, SPATA31G1, SPDYC, SPDYE4, SPINK1, SPN, SPOCK2,
SRGAP2C, SRRM5, STH, STMN4, SULT1A3, SUN5, SUSD6, TAF4B, TAT, TAX1BP3, TCF21, TCHH, TCOF1, TERF1, TEX101, TEX35, TGFB1, TH, TIMD4, TM4SF19, TMEM132C, TMEM156, TMEM204, TMEM54, TMEM71,
TNFRSF10C, TOM1L2, TRADD, TRIM15, TRIML2, TRPM5, TTC21B, UBE2QL1, UBE4B, VSIG10L, WBP2NL, WNT8B, WNT9B, WWOX, XPNPEP2, ZBTB16, ZCCHC24, ZMYND12, ZNF112, ZNF385A, ZNF804B, ZNF831

Silenced gene: EPC2
